# CPC014 NEU 24H-BRD-U51951544-10.0

Organism: Homo sapiens
Source: Enrichr library LINCS L1000 Chem Pert
Set type: genes differentially expressed after treatment with a drug or compound
Resource: https://clue.io/

Up-regulated or higher (65):
- ABCA1 (ATP binding cassette subfamily A member 1)
- ABCA4 (ATP binding cassette subfamily A member 4)
- ADAMTS8 (ADAM metallopeptidase with thrombospondin type 1 motif 8)
- ADRA2A (adrenoceptor alpha 2A)
- APOC4 (apolipoprotein C4)
- ASGR2 (asialoglycoprotein receptor 2)
- ASMTL (acetylserotonin O-methyltransferase like)
- ATG10 (autophagy related 10)
- ATOSB (atos homolog B)
- ATP2A3 (ATPase sarcoplasmic/endoplasmic reticulum Ca2+ transporting 3)
- ATP6V0E1 (ATPase H+ transporting V0 subunit e1)
- ATXN10 (ataxin 10)
- BAIAP2 (BAR/IMD domain containing adaptor protein 2)
- BCAN (brevican)
- BCL6 (BCL6 transcription repressor)
- BOP1 (BOP1 ribosomal biogenesis factor)
- BRCA2 (BRCA2 DNA repair associated)
- CDKN2D (cyclin dependent kinase inhibitor 2D)
- CENPQ (centromere protein Q)
- CEP290 (centrosomal protein 290)
- CEP97 (centrosomal protein 97)
- CHMP1B (charged multivesicular body protein 1B)
- CLDN7 (claudin 7)
- CRY2 (cryptochrome circadian regulator 2)
- CTRB2 (chymotrypsinogen B2)
- DBP (D-box binding PAR bZIP transcription factor)
- DIPK2B (divergent protein kinase domain 2B)
- DRAM1 (DNA damage regulated autophagy modulator 1)
- EID1 (EP300 interacting inhibitor of differentiation 1)
- ERAP1 (endoplasmic reticulum aminopeptidase 1)
- FAM234B (family with sequence similarity 234 member B)
- FBLN2 (fibulin 2)
- HCRTR2 (hypocretin receptor 2)
- HDC (histidine decarboxylase)
- HUS1 (HUS1 checkpoint clamp component)
- IGFALS (insulin like growth factor binding protein acid labile subunit)
- INHBE (inhibin subunit beta E)
- ITGA2B (integrin subunit alpha 2b)
- ITGB5 (integrin subunit beta 5)
- KCNJ12 (potassium inwardly rectifying channel subfamily J member 12)
- KHDC4 (KH domain containing 4, pre-mRNA splicing factor)
- NR0B1 (nuclear receptor subfamily 0 group B member 1)
- PDE4DIP (phosphodiesterase 4D interacting protein)
- PHC1 (polyhomeotic homolog 1)
- PIGF (phosphatidylinositol glycan anchor biosynthesis class F)
- PLK1 (polo like kinase 1)
- POLR1HASP (POLR1H antisense, pseudogene)
- RPL18 (ribosomal protein L18)
- SERPINA6 (serpin family A member 6)
- SHTN1 (shootin 1)
- SYK (spleen associated tyrosine kinase)
- TOMM70 (translocase of outer mitochondrial membrane 70)
- XPNPEP2 (X-prolyl aminopeptidase 2)
- ZNF839 (zinc finger protein 839)
- ZNF84 (zinc finger protein 84)
- ZNF93 (zinc finger protein 93)
- ZNHIT1 (zinc finger HIT-type containing 1)
- ZNRF4 (zinc and ring finger 4)
- ZP2 (zona pellucida glycoprotein 2)
- ZPBP (zona pellucida binding protein)
- ZRSR2 (zinc finger CCCH-type, RNA binding motif and serine/arginine rich 2)
- ZSCAN12 (zinc finger and SCAN domain containing 12)
- ZSCAN16 (zinc finger and SCAN domain containing 16)
- ZYX (zyxin)
- ZZEF1 (zinc finger ZZ-type and EF-hand domain containing 1)

Down-regulated or lower (116):
ABCC3, ABHD6, ACOX3, ACSL1, ADCY2, AGK, AGPAT1, AICDA, ALAS1, ALOX5, AOX1, AP3S2, API5, APLNR, APOE, ARPP19, ASS1, AUP1, BHLHE40, BMP1, CALM1, CALR, CAMK2B, CASP3, CD207,
CD320, CD3E, CDC25A, CDK9, CEBPZ, CENPC, CENPN, CEP43, CLTB, CLTCL1, CNOT4, COL6A1, CPOX, CREB1, CREBBP, CREBL2, CSGALNACT2, CSPG5, CSTF1, CTTN, CYP1A1, DDR1, DDX43, DHRS2, DMRT1,
DNAH17, DNAH6, DNAJC4, DOCK6, DPT, DPYD, DSN1, DTNA, DTYMK, EML3, EPHX2, EPX, ESRRA, FAM120A, FBN2, FETUB, FGA, FGFR1, FRMD4B, FZD9, GAL, GAPDH, GATA3, GDPD5, GMFB,
GNAQ, GRB10, GRIA3, H2BC12, HAVCR1, HMBS, HNRNPL, HTR2C, IFT122, IL17RC, IMPG1, IQCH, ITPR2, KEAP1, LINC03124, LLPH, MINDY2, NDUFAF7, NFKBIB, NOP14-AS1, NR3C1, NR3C2, OXA1L, PCMT1, PSMC6,
RAB27A, RAI14, RPL39L, SENP6, SKP1, SLC25A16, SLC35F2, SRC, STAMBP, STK10, TBP, TMEM259, TWF2, WASHC3, ZNF821, ZNF862
